GSE152441,GSE152442 6 V 5 FOLIC ACID HUMAN
Homo sapiens, Enrichr library RummaGEO DrugPerturbations 2025

Study: GSE152441, GSE152442
Set type: genes differentially expressed after treatment with a drug or compound
Resource: https://rummageo.com/

Up-regulated or higher (896):
ABHD17C, NDRG1, KIF23, COPZ1, LUZP1, OSBPL11, NCOA3, NQO1, CYP20A1, UBE2D4, TMOD1, KIF2C, GLI3, JUP, STAM2, H2AC11, GLB1L, EXT1, SUFU, TULP3, CHORDC1, REEP6, F8A1, SHCBP1, DHRS2,
WDR26, ZKSCAN5, PHF1, C2orf68, PLXNA2, SEMA6C, KDM5B, ID2, MOB3B, RAP1GAP2, HLA-E, ANXA5, JUND, WDR11, RCOR2, RAPGEF2, SLC15A2, DDB2, DNM3, RNF146, SESN2, TPPP, GRIPAP1, TRIM36, ST3GAL1,
NCAPD2, DPF3, CD69, ARK2N, EIF5A2, BNIP3L, ELAPOR2, ARL6IP1, SIAE, INAFM1, RAD54L2, MCRIP1, TACC3, TWSG1, JMJD7-PLA2G4B, YPEL1, PLEKHG2, ATF7IP, SPTBN1, PPP3R1, TRAPPC6A, DOCK8, SVIL, ITM2C, CEP164,
TYW1B, BAIAP2L2, TCF19, RSAD2, H3C7, KCTD21, AIRE, SUN1, HMGB2, RABIF, S100A13, APOM, ADGRA3, SOBP, ARSD, DAAM1, CNFN, ZC3H4, ZNF837, RHBDD2, CLIP3, ACOX1, SH3PXD2A, SRGAP1, MCF2L,
INO80C, ITGA6, TSC22D2, DNMT3B, LHX2, TES, FAM111A, UBE3B, CHMP7, SERTAD1, FAM227B, EVI5L, MYLIP, RUNX1, ABHD4, COMMD6, SPAG5, DHFR, CDYL2, CTTN, PRRC2A, ADD3, RAD51, RAB4B, TOX4,
HIF1AN, PRRT3, SUN2, FTH1, PLXNA3, PCTP, FRYL, CCNDBP1, MYO5A, PTPRC, GAL3ST4, KLF13, C6orf89, NGFR, SYT12, CLSPN, RGS12, CCNA1, MCL1, P4HB, RND1, FADS2, OAZ2, MLLT3, KIF13B,
MKI67, NAGK, SLC2A3, ZSWIM6, CCDC85C, ERMAP, SSBP2, TK1, SMIM14, H2AC6, RIPK3, CPEB4, RALGAPA2, LMBR1L, DNAJC6, TTC12, CDKN2B, METTL25B, LCMT2, SLC37A3, CSRNP1, INSIG1, ALDH9A1, ADCK5, B2M,
SPPL2A, MXRA8, WIPI1, MMP24OS, TMEM121B, RMC1, BUB1, GARRE1, GPCPD1, NKIRAS2, RCOR1, HELZ2, COPA, KRTCAP3, ARHGEF12, COL20A1, CTC1, STAC3, SEC31A, NXF1, RCBTB1, PIMREG, HDAC6, AP4E1, HMGB3,
CNIH2, EXT2, PRKAR2B, TPM1, LMO7, ARHGAP33, TDRKH, NCAPH, BAG6, NEURL1B, TBC1D7, GNG2, TUFT1, KIF20A, RABGAP1, ESPL1, GDF11, RECK, WDR7, KPNA2, MOV10, CHST1, RACGAP1, HJURP, PTCH1,
PDE6D, INPP5B, PPP2R5B, ORMDL2, TMEM91, SNTB2, CLEC2A, NPB, TRIM62, PABPC1L, IER3, EFNB2, STIL, PAPLN, VRK3, METAP1, TRIM5, SMTN, C6orf47, LCOR, PRDM6, BCOR, CEP131, CFAP70, TAF10,
TIMELESS, GSDMB, BBLN, TRIM7, AGFG2, PNMA1, PAQR7, TCN1, TBC1D10A, ACAD10, SP4, ARHGAP26, HMOX1, RAB11FIP1, PAQR6, GAS1, CHTF8, ZCCHC24, CLIP2, ARID5B, WBP1L, BAHCC1, CCDC97, ANXA2R, HOXA1,
IRS1, ZNF761, FAM234A, SPSB2, ROPN1L, CLU, MEF2C, MMP15, OTUD7B, SLC66A3, ENC1, GABARAPL2, IDNK, NUDT14, EPHB3, PTK6, ATP2B4, ESAM, SURF1, JMJD7, TDRD7, KIF22, STIM2, TMTC2, RALGPS1,
EBF1, DIAPH1, DCXR, DLL1, CTSK, TSC22D3, RNF4, IRGM, ARHGEF2, ZDHHC17, GRK5, COPG2, AMPH, FAM120B, FGD6, GSTM4, PLXNC1, NCOA1, DENND1A, PLEKHO2, DNAJB5, INTS7, PPP1CA, MARF1, SPTAN1,
RALY, MTM1, USP11, WNK4, C5orf34, SNTA1, HIF1A, TCHH, PSMB9, SERPINE1, F11R, PABIR3, GDPD5, YPEL5, MYL12A, LMNA, SUSD1, TMSB10, TXNIP, EZR, RHEBL1, KMT5A, PHLDA2, HEXIM1, CLDND1,
BICDL1, NATD1, CTDSP2, ACYP2, MYH9, OR1K1, RANBP9, CCND3, CAPN5, MARK2, DCST2, ATP1B1, FANCE, DLK1, ANO8, TNIK, WWC3, VEPH1, RPS6KA2, SEL1L3, NCKAP1L, ARCN1, PCNX2, EFR3B, PHLDA1,
TAGLN, SCPEP1, TMOD2, BIK, MGP, RTTN, SREBF1, ICAM5, PPM1B, UNC119, DNMT1, FARP2, POLR3GL, SYCE3, CNN2, ABCA7, CSNK1G1, CDCA2, INPP5K, SPRY4, SUSD6, FGFR3, FRMD6, POLN, ZNF445,
IFIT2, STK11IP, NDUFB1, ZDBF2, CHN1, RAB21, LASP1NB, TRIM69, DMTF1, PNPLA8, CASTOR2, DOK4, RPA3, EME1, ARID3B, IFIT3, PLD3, PEAK1, TM7SF2, MKNK2, KLK4, GLE1, ZFP36, COL5A2, ABTB3,
MCTP2, ARFGAP3, SORBS1, TMEM50A, CLEC2D, NRM, NEK2, ANKRD13D, NONO, FN3K, C4A, SCD, HCN1, NBPF12, CDKN3, MIDN, CEMIP2, AAK1, ZCCHC2, GTSF1, POLD4, CDPF1, BCORL1, GOLGA8N, CBX5,
FZD7, HLX, TMEM31, CHST11, YPEL3, NBPF15, AP1G2, MICAL1, MYH10, YJEFN3, MAP3K9, MAPK8IP2, TRIM23, MEIS1, HMGN2, NDUFA2, NECAP2, GLIPR2, SRGAP2, MAP3K3, LY6G5C, IL1B, SYTL2, H6PD, GJB1,
USP9X, NUMA1, RBM4B, SMIM29, CENPI, CC2D1B, GADD45B, CHMP1B, NXN, CFAP184, TRAPPC14, TP53INP2, CCNB1, SLC6A8, TGFBR2, ARHGDIG, VEGFB, AKAP17A, GOLGA8K, H1-0, LRCH1, SLC44A2, ADD1, ZC3H13, ACADS,
FAM193B, SMIM3, HAUS8, APOA2, LMNB1, SLC12A6, PDZD11, FN3KRP, KDM1B, IL17RA, ATF3, DNAJB2, ARRDC3, AFF1, LYRM9, NOL4L, MAP1LC3B, CEP19, DYRK1A, SLC2A11, MAOB, SEPTIN10, TCF7, MFSD6, GSKIP,
ADRB1, H2BC5, SLFN5, ARIH1, MCUB, FGD3, SLX4, ERLIN2, RRAS, RIPK1, WNK1, BRICD5, CDK5RAP2, NDST2, NIBAN1, BCLAF3, LENG1, SLC67A1, HBP1, NAB2, PBLD, MXD3, TIPE1, ZFYVE1, JAK1,
SESN3, CDKN2D, ZSWIM8, EFNA5, TECR, TEP1, HSPA1A, FBXO24, CIC, SETX, ZC3H10, TMEM184A, CASP3, DNMBP, PNPLA2, VAMP1, CRISPLD2, DISP3, COMMD3-BMI1, TLN2, PJA2, HCLS1, STAT2, GCH1, DOCK9,
GALNT10, OSBPL2, FBXO48, LRRC28, HIVEP3, EPAS1, NRGN, LPCAT3, PRKD2, ETV5, UBALD2, FHIP2A, CDC25C, SCAMP2, DUSP6, MICAL3, SP8, C1orf226, RSRP1, FNBP1, GCHFR, PPP1R18, CYRIA, GDNF, GPRIN1,
FBXO38, TMEM86A, BMF, INCENP, MARCHF2, ODF2, EVA1B, PPP1R13B, RHPN1, FYN, CTNNA1, GSN, SPAG9, GTSE1, WDR47, TMEM128, WSB1, H2BC11, SPRY2, SSH3, CAPRIN2, DNAAF9, DHRS12, SLC26A4, ECM1,
PDHB, RSPH3, CKS2, MGME1, HDAC11, KIF7, SLC38A1, RRAGA, SLFN13, IL2RG, AKTIP, PIF1, BCL3, DHTKD1, CDKN1C, DYNLT2B, TRAFD1, PBXIP1, FUCA1, LFNG, RNASEH2A, ADGRE2, CYTH2, ABTB2, C17orf114,
POC5, EGFL7, SRD5A1, SIPA1L2, SCAF1, TBC1D8, SDSL, PPP1R12C, HECTD4, LRRFIP1, ARHGEF7, INPP4B, PBX3, KLHL25, ZER1, KLHL27, SHMT1, VANGL1, ECE1, CCDC159, TMEM50B, LONP1, NKX3-1, ELMO2, CDCA3,
OPTN, ZNF469, IL15, PDE1B, DDX25, CKAP5, SRR, ZNF557, PTPN1, NBPF1, MPRIP, SPAG6, KCND1, TPM3, DAB2IP, DACT3, TKFC, OSBP, UBR2, SH3BP5, CCNB2, TNF, MED14, TNFRSF11A, MDGA1,
MT2A, C1QL1, ERP27, GLUL, DLGAP5, GRIN2C, ABHD8, PIK3R3, EGR1, ASMTL, AAGAB, SYK, INPP5D, BRPF3, CALM1, NEK9, PIGX, HBEGF, PLEK, CAP1, CDCA8, RAB37, TRIM26, QSOX1, NHERF1,
TANC1, USP32, IRX3, RAMAC, DZIP3, FUT7, FZD1, SLC23A1, TRIM66, ADM, ENO2, MUC3B, IFT88, MPO, SARAF, IDH2, PEX39, CLDN10, DMWD, IER2, TINF2, DHDDS, LMTK2, IQGAP1, PCNA,
ELF4, JAG2, NCAM1, IZUMO4, SYCE2, MAP4K4, IRF7, PLEKHO1, ABHD2, GGN, ZNF333, TSPOAP1, DCAF5, SLC4A8, CIRBP, SESN1, ARHGAP18, NLRP4, KMT2C, TESK2, KDM5A, H2BC12, MYL12B, DBI, EXOC3L1,
MEX3B, ARHGEF26, MBNL1, RIC1, PLCD3, CITED2, DUSP18, IL10RB, DNAJB1, PTMS, IQGAP3, H1-10, MPND, IFT52, KIF3C, PLS1, TRAK1, NUDT7, USB1, TRPT1, ESYT1, BNIPL, TROAP, UBE2F, FOSL2,
KIAA0513, RGS2, TSPAN5, RHBDL1, TENT5C, TIGD3, DRP2, DDIT4, CNEP1R1, ASF1B, SKP1, DMPK, CEP89, KIF4A, ARHGAP1, CHST2, CD82, CDKN2C, MEIS3, VEZF1, CSRNP2, FOCAD, PNKP, HMGCL, RNFT1,
PRDX1, TIMP2, KLF2, GPAA1, TAX1BP3, CYSTM1, MIDEAS, CRLF3, SERINC1, MUSK, LPIN1, PPP1R10, MPP3, MXRA7, SNX15, ID3, TPMT, LCP2, JPT1, LRIG1, ITPR2, STAT3, ITSN1, TMSB4X, DDAH2,
PITPNA, PAG1, NLRP1, RFTN1, SHC1, C21orf58, SSBP3, RECQL, SPG11, STK10, H2AZ2, RRM2, GATAD2B, CENPN, TAF9B, REPS2, PRKCA, LASP1, SCYL3, SNX1, CHSY1, RTF2, CDC20, BRD2, APOLD1,
DNAH6, C5, CYTH1, ANXA6, IBA57, CACFD1, RHOC, MADD, IFFO2, MARCKSL1, PCNT, ATP10D, PLA2G6, ZSCAN16, GPR137C, BACC1, NFKBIZ, ZSWIM4, METTL23, PPM1J, EPS8

Down-regulated or lower (1461):
SRXN1, DOK3, UBE2E1, DIP2C, DUS1L, NOP2, CTXN1, AK1, ZPR1, SLC17A5, WNT10B, ENKD1, PPAN-P2RY11, PCGF1, ZNF649, DIPK1B, CST7, APEX1, DCAF13, GAS7, RNASE3, KYNU, POLL, SPON2, UBASH3B,
FXYD6-FXYD2, LILRA2, SLC7A5, ZNF865, MON1A, EIF4EBP3, DPYS, ASB13, FASTKD2, PSMB8, RGL4, TYSND1, SSTR5, TMT1B, WDR18, CD81, COLGALT2, ALDH1A1, HIVEP2, TMEM192, MTHFD1, RAPGEF3, CLEC4G, CYP46A1, PHB2,
LYRM4, TFAP4, FXYD2, ZC3H12D, PPRC1, TMED3, PTPN7, APOL6, ISOC2, DHX32, AFF3, LY9, C1QBP, TRAF5, RELL2, MAP4K1, ENTPD1, ZNF512B, CYB561, MACROD1, CARD6, IQSEC3, SLC15A3, EFNA3, ZC3H12B,
GRAMD4, SLC3A2, NMNAT2, SV2B, RHOF, S100B, PES1, OAF, PIGU, ARL2, TRIM32, TRAF3, GID4, DPEP1, HTRA4, SNUPN, NLRP12, SBDS, METTL5, DKC1, P2RX5, ALKBH8, ZFP36L2, TMEM156, NECAB2,
FCAR, DEPTOR, COA6, NANOS3, FGFBP3, SLC25A15, POLR1D, CTSG, APOBEC3A_B, ASGR1, ACSL5, OXNAD1, THBS4, OR10A3, IFRD2, ATG7, KCNE3, CD93, WARS1, TFEC, PTGER2, IL7R, TTYH2, GRB10, COMMD9,
SF3B6, WFDC1, MGST1, ERI3, NRXN2, WDR74, TNFRSF8, GTF3A, CLEC11A, CYBB, IL15RA, KLF1, EML3, JAG1, GNPNAT1, COL9A2, EEF1AKMT4, DDX56, BOLA2-SMG1P6, TEX261, MUC19, WDR12, CEBPE, FKBP4, USP36,
DUSP16, MMACHC, ELP5, NUFIP1, MAIP1, RBBP9, RGCC, FGL1, IL2RB, NAT8, RHBDD3, BAG1, CFP, CERCAM, ANKRD28, RNASE1, DSCAM, WIPF3, CRYBB1, L3HYPDH, IL4I1, ASPHD1, TOMM40, ACAA2, CHAC1,
PRMT6, NOB1, DAPP1, VARS1, ZNF692, FAM216A, MS4A4A, POLR1E, TUBGCP4, PTRH2, COLQ, TOR1A, TREM2, MLLT6, CD9, ADGRG5, SYTL3, PRKACB, PLD6, LYAR, IPCEF1, SYNJ2, USP30, GM2A, TOMM40L,
FRY, YARS1, FCMR, SURF6, ZDHHC8, DHX37, KCNH4, PRTG, RRP9, HMGA1, QRSL1, DNPH1, DOK2, RAB3IL1, MXI1, HSPA12B, BCCIP, ATXN7L1, SEMA6B, FLVCR2, PSAT1, VCX, WDR4, LTBR, EIF4B,
PTH1R, ALG8, FCHO1, NHS, TNFSF13B, DESI2, SPTLC2, SYT3, TTC39A, ARHGAP8, COL15A1, UNC93B1, TMEM273, NR1D2, SEC14L3, RAB29, METAP1D, DCHS1, MRPS26, PCBD1, GPR34, PAK1IP1, MRPL11, MRPS7, NLRP7,
FAM53B, IPO5, SPHK1, NDUFAF4, RANBP1, DNASE2, EMC1, TMEM183A, NBPF8, C8G, PROCR, ST6GALNAC3, NOC4L, IL18RAP, GALNT14, BCL2L1, BLNK, DHX35, SH3YL1, NME8, HTATIP2, PPP1R16A, RCC1L, GLT8D1, PSMG3,
C2orf72, HDHD5, SLC25A17, ZNFX1, LTBP1, RIN2, CCT7, FRMD3, DPAGT1, CLUH, KTI12, IKZF4, SH3TC2, PADI4, PTGDR2, TGFBR1, GFM1, FAM234B, PRORP, PHYHIP, URB1, CYP4F3, PIGL, FCER2, NOM1,
ATP9A, UNC13D, GKN1, XKR8, ZNHIT2, ABL2, HAL, TCOF1, SNU13, PTGR2, KCNN4, POU4F1, ACP3, RIOK1, CPNE5, TSPAN32, TRPM2, CYP27B1, PLB1, APOC2, DHODH, RHOH, MRPS5, TBC1D2, CUTA,
MCRIP2, P3H3, ATXN7L2, MRPL4, ZZZ3, CNTNAP4, CASP4, VENTX, HNRNPC, RAD51D, SMYD5, ADA2, MTA1, BICD1, SLC7A7, TMEM72, RAD23A, TBX6, BLTP3A, CES1, ANKRD35, TMEM268, RPUSD3, NPAS1, DNAJC12,
PLEKHA4, APBB1IP, CLEC4D, UBXN11, RBM47, PIK3AP1, SLC25A19, HTRA1, ASIC1, PDSS1, SELPLG, MTMR14, ERAP1, GPATCH4, SLC22A5, UFC1, SLC35B4, LOXL3, LRFN4, ZNF587B, MX2, POLR3D, SCMH1, PIERCE1, BCL2A1,
TGM5, CPNE7, ANKRD13B, SLC2A5, UBE2G2, CAMK1, PCDHGC3, ELFN2, PRRT4, CABLES1, RHOBTB1, ATAD3A, ZNF768, WDFY4, CD300LF, FBXO16, DLC1, TDO2, CCL2, SCIMP, MRPL45, MAPKAPK5, SNAI3, CCDC169, CLCF1,
GPR18, MRPL14, ZNF598, GALC, FECH, KANK4, TRIM65, CFAP263, ZFYVE9, WNT6, TIGD5, GART, MMP8, STRA6, GBP5, FIBCD1, CACNA2D3, SPNS3, SNX27, SUCNR1, SORD, DDX54, NAV1, DNAJC11, MANEAL,
PPIL1, SENP3, TRUB2, ACSM3, CCDC51, RASGRP2, GRAMD1A, TMEM218, JRK, GIMAP5, TNFRSF14, TNS1, ROS1, TBC1D14, NLRC4, P2RY13, PTAFR, REPIN1, OGFOD1, KCNJ1, CXCL8, TIAM1, REXO4, STT3A, MS4A14,
MRAP, GAR1, CAMKK1, TOP1MT, TSEN2, CIAPIN1, FGF13, CCDC43, AOAH, GATD1, UBL4A, DFFA, NME6, CD33, C1orf198, GIMAP2, PRMT3, RGS18, DDX28, CUTC, FARP1, NAGA, CTSH, PTCH2, EIF2D,
IRAG1, GPR85, NEGR1, GPD2, SLCO1B1, CAPN2, ARHGAP9, DXO, SPECC1, TRMU, LIMS2, SIRPD, CIPC, GPNMB, AGRN, LSP1, PEF1, PRMT5, KARS1, SLC39A3, STAC, SLC25A12, NFAM1, MTHFD1L, HSD17B14,
SNAI1, SLC61A1, RFX5, TIMM21, KLF7, FRMD4B, STOX2, CYTL1, ALKBH4, PDE4B, ANXA1, TCERG1, B4GALT2, CD55, PARP14, DUSP3, TYW3, RBM28, NEU3, NFE2, TFEB, AIF1, DCTD, SYNPO, MCIDAS,
SERBP1, SLC37A2, VPS35L, MRPS35, TRAP1, ABCA13, C2CD2, C20orf96, GAB2, COL6A6, MRPS18B, FAM162A, CLEC4C, CTSS, NRP2, MTFP1, USP18, ST6GALNAC4, PER3, RASGRP3, TBXA2R, HS3ST2, GPR141, QDPR, WARS2,
ENO1, KRABD3, CD74, ANKRD55, NME2, FCGR1A, TASL, QSER1, TRAF3IP2, HYOU1, TP53, LTB4R, RAB39A, SMIM11, PDCD2L, EEF2K, P2RY6, RAB7B, ALKBH3, PAX5, INTS3, PADI2, NKG7, TNNI3, OAS3,
IGSF10, MDN1, FCGRT, RCN3, DNAAF3, MISO1, MYBBP1A, MYO7B, EVL, PRTN3, ADAT2, PDE6G, TIPE2, MIOS, GHDC, NXT1, PA2G4, TNFRSF10B, EPRS1, NWD1, FJX1, APBB2, CYP11B2, WDFY1, CD300LB,
PITX1, NOLC1, PDLIM2, THAP11, NHSL2, STEEP1, VPS52, FAM135B, YBX2, ZNF616, ENO3, GFOD1, ADAM12, TBKBP1, CYSLTR1, DGAT2, NT5C3B, HSP90AB1, ZNF385A, PPT1, RRP12, FYCO1, EEF2KMT, OLFML3, KRT80,
TXNRD2, ACTR3B, PECAM1, DLEU7, NCOA3, ADAT3, METTL1, MRPS25, SLC28A3, LGALS12, RGS3, TIPIN, CCND2, RBM19, NTHL1, PFAS, SLC39A6, PDCD5, ANKLE1, MCMBP, SEMA3G, KIT, CSF1R, NCLN, ZSCAN5A,
NTPCR, PTPN14, CGNL1, MKKS, IFT140, SLC43A3, CD163, CCR1, ZNF787, LARS2, ZFYVE26, ATP8B2, RAB44, PALD1, ZMYND19, SLC33A2, ADRB2, F2RL3, IGFBP6, TMEM109, ZNF618, ZNF438, PWWP2B, EPOP, ORAI2,
FLT3, HSPBP1, SLAMF8, ST6GAL1, AGPAT4, THTPA, RPTOR, TRIB3, TMEM201, FTSJ1, SHE, POFUT1, CCN3, FNDC3B, SSR3, GOT2, TMEM43, SLC25A22, SPOCD1, EIF3B, DUSP13A, SEPSECS, TRMT44, TMEM161A, ANKRD27,
PSTPIP1, PYHIN1, CXCL16, ZNF432, ZFP92, CASP1, SIGLEC9, SPATC1L, NPRL3, QTRT2, C3AR1, DCAF17, ITGAL, TSKU, FLVCR1, NOL12, TSPAN14, SHROOM2, SLC7A6, ELOVL3, NLRP11, ZHX2, TBL2, PPP1R14B, MECR,
PPA1, FGD2, MMP2, CXCR3, CSPG4, POU6F1, SIRPB1, CD1D, NIP7, GSG1, GADD45GIP1, RORA, CCR2, TPM2, HSPA9, F13A1, PIK3IP1, TIMM44, COQ3, PLEKHG3, MAK16, GPR183, TTC27, DAPK2, PODXL2,
BTN3A1, TMEM150B, NPEPL1, CD300E, BEND3, LILRB2, GLMN, RCL1, MYBPH, DNAJC5B, ATP8B4, STS, CLEC5A, ZNF536, INO80, MYO7A, TPGS1, KLHL35, FARSB, LENG9, CDHR4, LTV1, TPPP3, USP44, NUBPL,
IPO4, FAM180B, DPH1, LPCAT4, SLC39A14, NRG4, ZNF639, FAH, IFT57, TRIM14, CX3CR1, GRWD1, MICALL1, ABCC4, METTL16, SARS2, STOML2, TMEM132E, TRIP13, CCDC9B, QSOX2, CRYZ, ART3, PTPN22, TMPRSS3,
DENND2D, MRPL24, CCL4L2, SCARB1, TGFBRAP1, NOL6, ABCB7, CNOT9, SH2D2A, ASB2, SUGCT, NAT10, SLC35C1, MDFIC, FBXO41, FCN1, PRELID3A, HAVCR2, PEMT, P2RY2, CTU2, GRIN3A, MRRF, SLC39A10, DHRS9,
TSEN54, SLC5A6, MRTO4, TPCN2, CTU1, ZNF296, NOP16, C1orf162, AVPI1, GPN1, CD300H, GGT1, SAAL1, LAX1, OTX1, ELMO1, NANP, DST, MROH6, ATP2B4, SIGLEC7, SLC19A1, ATP5PB, SRGN, ATE1,
WDR43, TARBP1, ZNF689, UTP20, UNC5C, SIGLEC11, PNPO, TRIM2, TAMM41, NUDT3, ALG1, CD101, CHST10, RRP15, KCNN2, TMEM231, HNMT, TMEM266, HPD, SDK2, MTRFR, MAP3K10, HSPE1, ZMYM3, SULT1B1,
WDR27, AMER1, GRIK3, TMEM97, FMC1-LUC7L2, SRPRB, TMEM185B, ENTPD6, ZBED3, UBALD1, ID1, EIF2S3, ZNF37A, RYR2, ABCC2, RAET1E, ANAPC1, TIMM13, FDX2, EIF4EBP1, QTGAL, PRR7, VIT, IPO8, MLST8,
ALDH18A1, KAZALD1, PDYN, DPH2, CLCN2, SLC6A12, BHLHE41, BTN3A3, THBD, FTO, TIFAB, CC2D1A, ADNP, SLC6A6, TMEM186, TMEM216, RRS1, EMILIN2, MPZ, ZNF343, EEF1AKMT3, SRP72, LINGO3, PLEKHN1, ETFA,
KATNB1, PDCD11, KIAA1217, SIGLEC6, AGPAT3, AARSD1, PTDSS1, POGLUT1, POMGNT1, OSBPL1A, RNLS, RRP1B, IFIH1, ZBTB2, URGCP, SLPI, LPAR4, MARCHF8, KLF15, SLC25A43, TMEM126A, CUX2, ABI3, CERS1, OLFML2B,
ZBTB16, TASOR2, SERPINA1, ATAD3B, CCDC28B, RCC1, LRRC27, ECPAS, URB2, AQP8, PLTP, WDR3, IQCE, RTL6, BCAT2, RASGRP4, MERTK, ABLIM1, MARCO, INTS10, DUS4L, TMEM168, AKT1S1, PVR, LY86,
SIRPB2, EEF1G, DYRK2, CYTIP, ZC3HC1, TYW1, CLEC10A, PPP1R8, MARS2, PRDM13, NHSL1, ZNF473, RITA1, GMPR2, DVL1, VAMP8, ASS1, B3GALT6, NUP93, GIMAP6, ARHGAP24, APOBEC3C, RNF126, DUS3L, RARG,
MAN2B1, ZNF584, WDR5, TIMCC, ZNF32, MRPS27, NMD3, SHLD1, SLC2A4, ALDH1B1, TSPAN18, ESRRA, ASAH1, RSAD1, ABL1, HSPBAP1, SRRM3, BARX1, NUDC, NHP2, MYC, MLKL, PRDX4, STARD8, DUSP2,
SPATA12, CCDC125, FBRSL1, NCF2, CIZ1, FCRLB, SUPV3L1, ATIC, PRR33, RFT1, LTBP4, RIN1, IQGAP2, RNF214, KLHL5, ALKBH2, LZTS2, SERPINB2, GGT5, ABHD6, PHF14, NKAIN4, AKR1C4, TTLL12, TSNARE1,
CPAMD8, ABCF2, BCAT1, TYRO3, PPT2, C15orf61, SLC39A11, GPR176, OPN3, CARS2, SIGLEC5, RNASE6, WDR89, CLOCK, MBLAC2, KAZN, AEN, MILR1, CLTCL1, MRM3, JADE1, ARHGEF40, DCP1B, DCAF4, CUL4A,
CCL23, PLSCR3, CD300A, RASGRF1, ATF4, NLE1, B4GAT1, RPL29, USP25, EARS2, UTP25, NLN, GEMIN6, COQ8A, KLHL31, NAGPA, ANKRD44, C19orf38, STX18, ENTREP3, POLDIP2, FPR2, CD22, KCNMB1, TMEM144,
GPR35, SOAT1, PCIF1, SRI, ANKRD22, PPARGC1B, TAF4B, RFX8, CDK4, NME1, EIF2AK4, SOWAHD, M1AP, FARSA, C19orf12, DZANK1, MRPL3, ITGB7, SFXN4, BYSL, DBN1, QTRT1, SIGLEC10, PGF, CAMKK2,
YBX1, AIFM1, TNN, TSPAN10, TUB, ACADVL, TOMM5, SLC27A2, POLR1G, UROC1, PRDM10, DNAJA3, CSF2RA, KIF26B, IL22RA2, SDHB, LYZ, KREMEN2, PHACTR3, CADPS, WDR46, PTCD3, INTS14, PNPLA1, ENG,
ANGEL1, S100A8, REXO2, BTN3A2, EXOSC2, EIF3G, ANKRD16, PNKD, LIAS, SLC17A9, IRAG2, MACIR, IARS1, LINS1, RCN1, PMPCB, C3, GALNT6, GPRC5C, TRIM71, AK8, MRAS, CHRM5, PUM3, DNAAF5,
TNS3, FIZ1, TBC1D13, CTPS1, CCDC22, SEPTIN3, MTURN, LMNB2, GNPDA1, NXPE3, PNO1, ZFP36L1, RPL7L1, DFFB, TYW2, PCCA, ENTR1, FKBP14, SLC7A1, ATP6V1F, NDUFAF6, CCL26, IRAK1, EXD2, NTRK3,
ZNF579, MRPS34, CCNB1IP1, ANXA9, COX10, KCNQ5, ST6GALNAC6, LRSAM1, F12, C8orf33, SLC2A9, HSPG2, SPTB, SATB1, IL27RA, CD36, SAMD10, GTPBP4, CDHR3, MS4A6A, FERMT1, ADGRE1, TMEM229B, MRPL20, SLC39A1,
ARMH1, KLF16, POLR1B, MIURF, DCSTAMP, HLA-DOB, TWNK, TOR3A, CHI3L1, PEX5, CXCR2, CD180, CD68, IL1RN, RPS27A, NOP56, CSNK2A2, XYLB, MRM1, BCS1L, SLC44A4, VDAC1, CCDC106, LILRA5, PAICS,
IL12RB1, IL31RA, CCDC136, TMEM52B, QPCTL, AP2B1, ZNF169, PILRA, RNASEH1, UMPS, RCSD1, KCNE1, ZNF444, YIF1A, MFNG, KLHL30, BTK, MRPL12, THAP4, LRIG3, DHX33, DIS3L, NCR3LG1, UPB1, PCOLCE2,
CHCHD6, PMM2, B4GALT5, CLCN1, GEMIN4, PLCB2, TFR2, KCTD15, SIGLEC1, TSR3, SMIM44, TDRD9, NEIL2, NOP14, PRAME, GALNT3, MTMR2, EPHA1, TSR1, HOXC10, YARS2, GJA3, RPL4, FYB1, BDH2,
SLC9B2, MTUS1, TIMM50, COL4A2, HYAL3, ADGRB1, KIFC3, PARP3, ZNF202, PRSS12, DOHH, AUP1, CSF3R, MTMR1, CCDC86, RRP7A, HLF, SCO1, SLC35F2, BNIP1, APOBR, PSCA, ADA, NCS1, INSM1,
RGS16, TRIM29, DNAH10, PLXND1, TMEM254, C1orf159, SF3A3, RASL11A, RELB, FAN1, PSD3, MEX3A, GIMAP8, MINAR1, STARD10, INVS, MLC1, POLR1A, UCK2, GPRC5B, SEMA3C, CD84, KBTBD6, SLC38A7, GPATCH3,
PRPF19, KAT2A, PUSL1, CPM, NAA80, TGM3, FSTL3, TSLIG3A, DPP7, ATP2B3, PTPRA, COA7, DMBT1, PHACTR1, GRAP2, MRPS9, SH2D3C, CCT6A, EXOSC5, IL16, GANC, GSAP, SYT7, EMG1, PLEKHA7,
TXNDC15, BMX, ACVRL1, ALG3, PDE4D, RPS10-NUDT3, TANGO6, TMC8, CLN3, FGR, UBQLN4, BIRC7, RAB32, FOLR2, HAGHL, GATB, BLCAP, SCFD2, SLC7A11, ACTL8, ECSIT, CAMKV, IRF8, RPS6KA4, SLC1A3,
MMP1, RALGDS, TRIM22, KLHL23, MS4A3, ZMYND8, SLC29A1, MPST, GJB2, MRPL15, MS4A7, PSMB5, SEMA4A, CISD3, SMAD6, XPO5, PLAC8, ITGB5, GRAMD1B, BZW2, RHOQ, DCTPP1, CDA, NADK, ZNF337,
DRAM1, SLC11A2, TNFAIP3, GCSH, FBXL13, HPS4, SLC7A8, SPNS1, MGLL, TPSAB1, IL17RE, ZNF416, NSMAF, UBE3D, PPFIA3, AQP9, GALP, CNIH3, CORO2B, RPL11, ZNF593, MGAM, LCLAT1, CHCHD4, ERCC8,
LARS1, GARS1, GLIPR1, KIF1C, AKR7A3, PNPT1, DNAJC17, COL28A1, ZNF783, FOSL1, CYB5D1
